Loperamide (hydrochloride)_PANC-1
Homo sapiens, Harmonizome dataset Tahoe Therapeutics Tahoe 100M Perturbation Atlas

Loperamide (hydrochloride) perturbation in PANC-1 cell line (Tahoe Therapeutics)

Set type: drug perturbation
Association: gene-drug perturbation associations by differential expression of gene following drug perturbation
Measurement: gene expression by RNA-seq

Increased expression (100):
RPS16 AKAP12 VIM PTMA HSP90AB1 FBL HSP90B1 UACA SERPINE1 ENO1 S100A6 TMSB10 FTL NPM1 GAPDH RPS3 RPLP2 RPL35A RPS8 RPLP0 KTN1 RPLP1 NAP1L1 RPS12 HSP90AA1
MT2A HSPA5 HSPD1 CANX RPL37A PDIA3 RPS25 PLOD2 RPL11 LDHA RPL23 RACK1 P4HA1 RPS27A EIF1 B2M GOLGA4 PGK1 RPL12 SET RPS17 NUCKS1 CALR RPS13 RPS6
KCNMA1 YBX1 SUPT5H RPL27A DDIT4 SEPTIN7 ANGPTL4 PTP4A2 RPS24 TPT1 ERO1A LRRFIP1 RPS19 RPS14 RPS5 APLP2 CALM2 RPL26 EIF3K PKM SPAG9 SFTPA2 RPL31 SQSTM1 PDIA6
IFITM3 EIF3A RPL7 BIRC3 FMNL2 HNRNPA2B1 RPL36A BNIP3 MYOF RPL37 DNAJC5 ADM DSTN KIF5B RPS23 CENPF HNRNPU ZNF292 TAF1D TAX1BP1 DRAP1 RPL10A KDM2A LGALS1 SNX14

Decreased expression (100):
- VCL (vinculin)
- ACTN4 (actinin alpha 4)
- PLEKHG2 (pleckstrin homology and RhoGEF domain containing G2)
- ZFP36 (ZFP36 zinc finger CCCH-type)
- WWTR1 (WW domain containing transcription regulator 1)
- CD44 (CD44 molecule (IN blood group))
- EGR1 (early growth response 1)
- CARD18 (caspase recruitment domain family member 18)
- TBC1D8 (TBC1 domain family member 8)
- SLC4A7 (solute carrier family 4 member 7)
- PHLDA1 (pleckstrin homology like domain family A member 1)
- SPRED2 (sprouty related EVH1 domain containing 2)
- NCEH1 (neutral cholesterol ester hydrolase 1)
- TM4SF1 (transmembrane 4 L six family member 1)
- SLC38A2 (solute carrier family 38 member 2)
- SEMA4B (semaphorin 4B)
- EXT1 (exostosin glycosyltransferase 1)
- OSMR (oncostatin M receptor)
- DDAH1 (dimethylarginine dimethylaminohydrolase 1)
- UBASH3B (ubiquitin associated and SH3 domain containing B)
- FHL2 (four and a half LIM domains 2)
- VMP1 (vacuole membrane protein 1)
- THSD4 (thrombospondin type 1 domain containing 4)
- SLC35F3 (solute carrier family 35 member F3)
- KLF7 (KLF transcription factor 7)
- SMURF2 (SMAD specific E3 ubiquitin protein ligase 2)
- RASAL2 (RAS protein activator like 2)
- ZNF780B (zinc finger protein 780B)
- ITGB1 (integrin subunit beta 1)
- IMMP2L (inner mitochondrial membrane peptidase subunit 2)
- BMAL2 (basic helix-loop-helix ARNT like 2)
- ZNF644 (zinc finger protein 644)
- SDK1 (sidekick cell adhesion molecule 1)
- NUP98 (nucleoporin 98 and 96 precursor)
- SMYD3 (SET and MYND domain containing 3)
- SAMD4B (sterile alpha motif domain containing 4B)
- SMAD3 (SMAD family member 3)
- SLC7A11 (solute carrier family 7 member 11)
- AP2B1 (adaptor related protein complex 2 subunit beta 1)
- RTN4 (reticulon 4)
- JMJD1C (jumonji domain containing 1C)
- DSCAM (DS cell adhesion molecule)
- ITGB5 (integrin subunit beta 5)
- PHF14 (PHD finger protein 14)
- ARHGAP29 (Rho GTPase activating protein 29)
- BMP6 (bone morphogenetic protein 6)
- AKT2 (AKT serine/threonine kinase 2)
- SMURF1 (SMAD specific E3 ubiquitin protein ligase 1)
- PITPNC1 (phosphatidylinositol transfer protein cytoplasmic 1)
- TFPI (tissue factor pathway inhibitor)
- NABP1 (nucleic acid binding protein 1)
- NPAS2 (neuronal PAS domain protein 2)
- TPM1 (tropomyosin 1)
- RAP1B (RAP1B, member of RAS oncogene family)
- GCNT2 (glucosaminyl (N-acetyl) transferase 2 (I blood group))
- MAP3K20 (mitogen-activated protein kinase kinase kinase 20)
- NPC1 (NPC intracellular cholesterol transporter 1)
- ITGAV (integrin subunit alpha V)
- MCTP1 (multiple C2 and transmembrane domain containing 1)
- ZBTB20 (zinc finger and BTB domain containing 20)
- ADGRG6 (adhesion G protein-coupled receptor G6)
- MSRB3 (methionine sulfoxide reductase B3)
- ELL2 (elongation factor for RNA polymerase II 2)
- SEMA3C (semaphorin 3C)
- EFNA5 (ephrin A5)
- RSU1 (Ras suppressor protein 1)
- ATP9B (ATPase phospholipid transporting 9B)
- ASNS (asparagine synthetase (glutamine-hydrolyzing))
- KCNQ5 (potassium voltage-gated channel subfamily Q member 5)
- ITGA2 (integrin subunit alpha 2)
- MOSMO (modulator of smoothened)
- EPAS1 (endothelial PAS domain protein 1)
- BCL2L1 (BCL2 like 1)
- VPS13B (vacuolar protein sorting 13 homolog B)
- HERC4 (HECT and RLD domain containing E3 ubiquitin protein ligase 4)
- MCL1 (MCL1 apoptosis regulator, BCL2 family member)
- ZC3H12B (zinc finger CCCH-type containing 12B)
- EGFR (epidermal growth factor receptor)
- SRGAP1 (SLIT-ROBO Rho GTPase activating protein 1)
- PDE10A (phosphodiesterase 10A)
- SPIDR (scaffold protein involved in DNA repair)
- EPC2 (enhancer of polycomb 2)
- TNRC18 (trinucleotide repeat containing 18)
- WDR27 (WD repeat domain 27)
- RABGAP1L (RAB GTPase activating protein 1 like)
- ANKRD28 (ankyrin repeat domain 28)
- RAB7A (RAB7A, member RAS oncogene family)
- AOPEP (aminopeptidase O (putative))
- LPP (LIM domain containing preferred translocation partner in lipoma)
- CCN2 (cellular communication network factor 2)
- FAM3C (FAM3 metabolism regulating signaling molecule C)
- NT5E (5'-nucleotidase ecto)
- TTC28 (tetratricopeptide repeat domain 28)
- FRMD5 (FERM domain containing 5)
- EXOC4 (exocyst complex component 4)
- F2RL1 (F2R like trypsin receptor 1)
- HUWE1 (HECT, UBA and WWE domain containing E3 ubiquitin protein ligase 1)
- ATF6 (activating transcription factor 6)
- DNMBP (dynamin binding protein)
- SCD (stearoyl-CoA desaturase)
